Organism: Homo sapiens
Source: Enrichr library LINCS L1000 Chem Pert
Set type: genes differentially expressed after treatment with a drug or compound
Resource: https://clue.io/

Up-regulated or higher (12):
ALG8, BSPRY, DVL1, FOXC2, HAX1, HSP90B1, IGHM, MTHFD2, NREP, PHGDH, PTK2B, RPL39L

Down-regulated or lower (12):
- AP1M2 (adaptor related protein complex 1 subunit mu 2)
- ARID1A (AT-rich interaction domain 1A)
- BNC1 (basonuclin zinc finger protein 1)
- CARMIL1 (capping protein regulator and myosin 1 linker 1)
- CD69 (CD69 molecule)
- CDC25B (cell division cycle 25B)
- DAG1 (dystroglycan 1)
- EBP (EBP cholestenol delta-isomerase)
- IDH2 (isocitrate dehydrogenase (NADP(+)) 2)
- IL4R (interleukin 4 receptor)
- TFEB (transcription factor EB)
- TP53BP1 (tumor protein p53 binding protein 1)

Gene set: CPC006 A375 6H-BRD-K81473043-0.35
